CPC005 VCAP 24H-BRD-K31342827-10.0
Homo sapiens, Enrichr library LINCS L1000 Chem Pert

Set type: genes differentially expressed after treatment with a drug or compound
Resource: https://clue.io/

Up-regulated or higher (29):
ACAA2 ADAM10 APMAP APOA1 ARHGAP28 BTBD8 CA12 CD40 CHMP6 CYP2J2 CYP3A43 DCAF8 EP400 ETV5 FKBP1A FRS3 GOLGB1 HEMK1 IQGAP1 LIG3 MDN1 MVB12B NOX4 NUBP2 PPP1CB
PPP1CC SPP1 TANC2 ZNF132

Down-regulated or lower (25):
- ACSBG1 (acyl-CoA synthetase bubblegum family member 1)
- ACSL5 (acyl-CoA synthetase long chain family member 5)
- APOBEC3A (apolipoprotein B mRNA editing enzyme catalytic subunit 3A)
- APOBEC3B (apolipoprotein B mRNA editing enzyme catalytic subunit 3B)
- ATF6 (activating transcription factor 6)
- BHMT2 (betaine--homocysteine S-methyltransferase 2)
- BMAL1 (basic helix-loop-helix ARNT like 1)
- CCNA2 (cyclin A2)
- CD84 (CD84 molecule)
- CGREF1 (cell growth regulator with EF-hand domain 1)
- CH25H (cholesterol 25-hydroxylase)
- ESRRA (estrogen related receptor alpha)
- ETHE1 (ETHE1 persulfide dioxygenase)
- GNAI2 (G protein subunit alpha i2)
- GPER1 (G protein-coupled estrogen receptor 1)
- GPR161 (G protein-coupled receptor 161)
- GYS1 (glycogen synthase 1)
- IGF2BP2 (insulin like growth factor 2 mRNA binding protein 2)
- KCNJ13 (potassium inwardly rectifying channel subfamily J member 13)
- KCNJ14 (potassium inwardly rectifying channel subfamily J member 14)
- LYRM1 (LYR motif containing 1)
- MAPK9 (mitogen-activated protein kinase 9)
- OXCT1 (3-oxoacid CoA-transferase 1)
- PAFAH1B1 (platelet activating factor acetylhydrolase 1b regulatory subunit 1)
- PROS1 (protein S)
